Organism: Homo sapiens
Source: Harmonizome dataset LINCS L1000 CMAP Chemical Perturbation Consensus Signatures
Set type: small molecule perturbation
Association: gene-small molecule associations by differential expression of gene following small molecule perturbation
Measurement: gene expression by L1000 assay

Increased expression (241):
HSP90B1, ACSL3, SEC63, XBP1, HERPUD1, MBTPS1, CRELD2, HSPA5, PDIA4, PCK2, PDIA6, TMEM97, HMGCR, BLTP1, KTN1, DOCK10, JMJD1C, RSRC2, LSS, FRYL, HMGCS1, DDIT4, CTSL, KCTD7, IBTK,
DHCR7, SDF2L1, TPR, FDFT1, YTHDC1, WDR19, BBS1, IGF2R, TMEM131, GOLGB1, MCM2, SEL1L, MACF1, EP300, SLC35B1, COPA, HMBOX1, CLCN3, MDFIC, CREB3L2, PI4K2A, BCL2L13, SYNE2, SPG11, NEAT1,
FKBP2, GRB10, ABCG1, DUSP5, SQLE, PIGG, DNAJC10, ZC3H7A, SREBF2, EPRS1, EP400, MLXIP, CLCN6, PABPC1, SLTM, ATP2A2, MSN, CALCOCO1, PHF3, MAN2A1, WRN, B4GALT4, MCOLN3, AACS, ARMCX3,
SH3BGRL, TPP2, MSMO1, DAP, WDR59, DIP2C, LIMCH1, SEMA4D, KATNB1, PLCE1, EZR, SEC24D, SERP1, LRPAP1, RPN2, RGP1, RBM47, RNMT, ARHGEF2, AHCTF1, UGDH, ZNF281, ANKS1A, BCLAF1, SLC2A6,
FADS1, COL6A1, NACA, CPM, SERINC1, DNAJB2, ECHDC3, HYOU1, SARAF, RTN4, ANKRD11, FNDC3B, BAG3, LPIN1, TSC22D3, LAMP1, PNISR, SMC3, VPS13C, SOAT1, ZMIZ1, PHGDH, RASAL2, EIF2AK3, MSL3,
LDLR, OGA, SETD5, DDX5, TTC28, SMARCA1, ARID4B, CDK5RAP3, DZIP3, PI4KA, HIF1A, AGR2, CYB5R2, ERCC5, BTG1, TPBG, ITSN2, MEX3C, PNRC1, UBE3B, AP3B1, HSD17B7, MCCC2, HSP90AB1, VPS13B,
OS9, SLC35A2, HSPD1, OAT, HIVEP1, PELI2, RNF4, ARMCX2, CYP51A1, OPN3, RFC1, TJP1, ZC3H11A, INPP4A, ACO2, GNS, BTAF1, SCD, FAM13A, BTN2A2, MBD4, OSBPL1A, AKAP9, RBM26, KNTC1,
ADD3, SPATS2L, HECA, IDH1, EDRF1, POU2AF1, SNX1, MKNK2, LAMB1, TMEM243, FNBP4, GPATCH8, MNT, SLC43A1, ITGA10, C11orf24, CKAP4, RPS6KA2, TNPO3, CCDC181, AHCYL1, PTPRE, ADCY7, SMIM14, SMARCA2,
PEG10, ABLIM1, FH, IDI1, EEIG1, ENTPD4, PMP22, MANF, COPB2, DNAJB9, ATM, ZZEF1, CTSA, ARID5B, NPIPA1, ADAM12, MARF1, CCNT2, FICD, TASOR2, RAD9A, VCL, MAGEC1, DENND4C, SEMA3A,
SLC38A7, ZMYND8, PCSK5, UPF3A, ITPKB, CRYBG1, SEL1L3, KCTD5, SLIT2, MTMR4, JUND, TIMP3, PHF21A, ELOVL5, ZSWIM8, IST1

Decreased expression (276):
SCNM1, CINP, HBB, GTF3A, SCN2A, MRPL58, TRIAP1, LYL1, BIRC5, PITX3, ZNF35, LST1, NXT1, ASNSD1, ACOT9, COPS7B, SURF2, PPP1R2C, TIMM10, HOXC8, LIN7B, ASIC2, LSM2, RWDD2B, FKBPL,
THAP3, SIVA1, ANKRD2, SPTB, TYROBP, MRPL22, ITGAE, PFDN1, SNRPB, H1-3, ACTL6B, SDHAF1, ATP2B3, EIF2S1, CACNG3, TAGLN3, GJA8, NUBP2, XRCC3, PAK1IP1, MRPL17, PSMA4, DRG1, CENPX, FAF1,
CENPA, POLE3, PARPBP, COMMD9, PRR34, FOXL1, TSSC4, CAV3, NFU1, ATOX1, AIF1, MYT1L, CEBPA, STMN4, DTYMK, RPL26L1, SLC27A5, GID8, RABEPK, ANAPC15, NDUFA9, ATP5PO, RGS14, GADD45GIP1, ANGPT4,
GEMIN6, SZRD1, LINC01587, CACNA1S, SLC2A8, NUDT1, LY6G6D, PSMB6, MYCNOS, TUSC2, PRKG2, RLIG1, TIMCC, FNDC4, NSL1, CATSPERG, MYL6B, MED27, CDCA4, SLC25A23, PMS2P4, EDA2R, LY86, H1-4, MBD3,
PSMC1, MRPL46, HAUS7, ZMAT5, ARHGDIG, PRAMEF11, EMC9, SNCB, ATP5MJ, FGF3, CCT7, BCL7C, PAM16, TMEM177, GEMIN7, ATP5MC1, MRPL35, POP4, NPHS1, PAX3, SFXN1, H1-1, HIGD1B, PRICKLE3, MRPS11,
CD79B, CDKL2, AP4M1, ADRA2B, NABP2, UBE2D4, ZFAND1, ITPA, HES2, SLC19A4P, BNIP1, MRPL39, POLR2F, APOC2, TARBP2, VAX2, GABRA1, TACO1, ILK, GP9, DSCC1, TTC4, MRPL2, CDC25A, CCL7,
TIPRL, NPY, SPEF1, BORCS8, TSPAN32, ADRB1, GINS1, VAMP5, CHRNA2, EMC6, UBE2NL, SLC12A5, P2RX2, ETV2, ACTR5, LRRC3, COPS4, HTR3B, CDCA3, MRPS7, EPHA4, THY1, MED18, LENEP, OLA1,
MLX, MED31, RPS14P3, ZNF771, DHRS7B, CCK, FANCA, TIMM50, MRPL9, VAPB, MRPL41, CAMKV, DENND1A, NHP2, MYOM1, SNAP91, C19orf53, ABO, HARS1, PIN4, DCTPP1, TMEM11, GRIN1, TRIM21, ANGPTL4,
CARTPT, AURKB, UQCC1, MRPL57, NOP56, GJA5, C12orf43, THUMPD2, EIF2B3, SGCB, NEUROD6, SV2B, PACC1, PSMD4, PRDM12, CYP7B1, OSM, KLK15, VWA7, NT5C3A, HROB, ZSCAN12, RRP9, COA7, NOS1,
IGFLR1, SEMA6C, CBX8, SLC25A12, FAM162A, NDUFB1, HTR6, LINC01565, TFPT, TSLIG2, PNO1, BOLA1, SASH3, MRPS15, S100G, CSF3R, NPFFR1, FARS2, URM1, DKK4, FRMD1, ELP5, FKBP3, TTC1, GEMIN2,
HBD, PRDM8, HMBS, IDH3B, HRAS, SULT2B1, PRLH, HUS1, KLF5, TLX3, TRMT9B, RNASEH2A, FANCC, CPLX2, EIF2B2, HOXB13, PLA2G2E, MGMT, IL18BP, SLC18A3, H1-5, NCS1, ZNRF4, SIM2, STXBP2,
SAA3P

Gene set: BRD-K58248556
